# CPC009 PC3 6H-BRD-K51443908-10.0

Organism: Homo sapiens
Source: Enrichr library LINCS L1000 Chem Pert
Set type: genes differentially expressed after treatment with a drug or compound
Resource: https://clue.io/

Up-regulated or higher (4):
- SLC5A6 (solute carrier family 5 member 6)
- KIAA0753 (KIAA0753)
- IL16 (interleukin 16)
- NOS3 (nitric oxide synthase 3)

Down-regulated or lower (3):
APIP, AP3S2, CAPNS1
